CRCGN011_HEPG2_24H:K15
Homo sapiens, Harmonizome dataset Carcinogenome Chemical Perturbation Carcinogenicity Signatures

isopropyl-n-(3-chloro?phenyl)carbamate 9.9 um perturbation at 24 h in HEPG2 (Carcinogenome)

Set type: small molecule perturbation
Association: gene-small molecule perturbation associations by differential expression of gene following small molecule perturbation
Measurement: gene expression by L1000 assay

Increased expression (23):
CSK, P4HTM, PPARG, PLS1, CGRRF1, RRAGA, NMU, GARRE1, NUDT9, PFKL, CHMP6, MAPKAPK5, NUP133, SCRN1, GNAI1, OXCT1, EDEM1, GATD3, COL11A1, GNB2, CNPY3, LOC124907090, RAB21

Decreased expression (24):
CCNB2 FBXL12 FASTKD5 AKR7A2 UGDH PECR NT5DC2 RPS4Y1 MAP7 RGS2 AKR7A3 PCNA AKAP8 GNAS DCK MAPK13 GNA11 LRPAP1 ZNF586 RBM15B TOMM34 NPDC1 OTUD3 CD5L
